# Downregulated Influenza Pa-X Ribonuclease GSE120183 5

Organism: Homo sapiens
Source: Enrichr library RNAseq Automatic GEO Signatures Human
Set type: genes differentially expressed between conditions of a GEO RNA-seq study

Up-regulated or higher (250):
DDX60, TNFRSF10D, RNF19B, USP18, PLAUR, CACYBP, RIGI, IFFO2, PARP10, CRY1, HELZ2, CORIN, APOL6, MKNK2, THEMIS2, RFPL2, HBEGF, RPS6P20, DTX3L, SNAI1, BATF2, STAB1, PPM1K, DDR2, HSPA1B,
NAALAD2, ANTXR2, IFIH1, CSF1, UQCRB, PARP12, MAFB, TNFAIP3, ZFAND2A, CXCL8, IFIT1, HSPH1, RBM24, SELPLG, CH25H, MFAP3L, ATF3, SORBS1, HSPA6, PGF, CITED2, PKD1L1, HLA-B, CD274, TERF2IP,
RRAD, RSAD2, MYO1G, HERC6, AGBL2, IFI16, TRIM26, SLC30A1, IQCB1, PLEKHO2, MSH4, STAT1, FOS, SP110, ZNF280A, IFIT2, RP11-466G12.3, FAP, DQX1, PNPT1, GBP1, PSMB8, RP11-468E2.4, HERC5, RP11-325P15.2,
HSPB1, IRF4, ZNF596, TRIM14, PARP9, PFDN2, CMPK2, TG, SPRY4, CDKL4, RND3, TSPYL4, TCEAL9, SERPINH1, KLF4, UBE2L6, OIT3, CCL5, DNAJB11, OASL, SAMD9, SERPINE1, IFI35, IRF7, MICB,
ADRB2, PLEKHA4, DDX60L, BAG3, TUFT1, GDF9, IDO1, PCDH10, HSPA4L, TENT4B, IRF1, TAP1, TBC1D26, DUSP6, ZNFX1, CRISPLD2, CSRP2, RYBP, GYS2, CBX4, S100A5, IFNL3, SAMD9L, GCNA, IRF9,
SESN2, EGR1, IFIT5, NGFR, MX1, NT5C3A, RPL17-C18orf32, IFRD1, VWA3A, PMAIP1, ENC1, EPHB3, MX2, DGKI, TENT5C, HK3, HCLS1, EFNB2, LAP3, MSX1, CCN1, DNAJA1, IFI27, SELENOK, SHFL,
COMP, RGS2, HSPA5, RAET1L, IFITM10, HCAR3, FBXW10B, DNAJB9, ZC3HAV1, FERMT3, MYD88, ADM5, GADD45B, EPHA2, TMED7-TICAM2, IFIT3, MROH3P, SLC25A25, ADCY10, TDRD7, OAS1, IFNL2, TNFSF10, AHSA1, PML,
SV2A, IFI6, B2M, CLK1, HSF5, LNX1, SERTAD1, DNAJB6, SACK1E, PNLDC1, RBM44, NLRC5, FRMD6, CEBPG, PSME2, OAS3, HSPE1-MOB4, RAB44, IFNB1, PARP14, ULBP1, NUP210L, PCDH19, RP11-113K21.3, TEX14,
IFI44, FOSB, WDR49, FOXD4L3, TRANK1, SGK1, TRIM21, CXCL10, KRT80, SEMA7A, ARRDC3, EPSTI1, PCF11, PPP1R15A, AC013439.4, NRARP, TRIM55, VEGFA, CAMK4, GADD45A, FKBP4, CCN2, CXCR4, IFNL4, TLR3,
AC005682.6, NXF1, ERICH3, OAS2, HSPA1A, DCAF4L1, CASP7, KIF4B, RP11-64B16.2, ANKRD26P1, HERPUD1, HSPB8, ISG15, TBX3, DHX58, CRTAM, SP100, MXD1, DDIT3, IFNL1, SAMHD1, RGS16, ZBTB18, PLSCR1, CDKN1A

Down-regulated or lower (250):
AGO1, SMAD3, DOCK11, MSH6, RIMS3, SLC35E2B, MIB1, CNNM3, KANK1, ATP2B1, MTOR, TMTC4, TNFAIP1, ELK4, GATC, FAABTP, STK4, CDCA7L, PDE1C, E2F2, FER, FAM20B, THNSL1, MTM1, CHEK1,
SLC46A1, CREBZF, MRPL49, NUP43, SNX29, ACVR2B, ZNF235, DIS3L2, ARFGEF1, ICMT, RIF1, ENTPD4, SNX33, MMP24, RNF169, ZNF292, PTGR3, KATNBL1, TUB, POLA2, RIC1, BMPR1B, SYS1, PIK3R4, BTBD8,
NOP9, CEP68, METTL16, AREL1, ECT2, ZNF687, UNC119B, RASSF7, UBR5, ARPIN, RCAN3, NLN, WDR6, CYBC1, MED21, SLC16A5, RHOBTB1, MFSD6, CHMP7, CAMKK2, ANKS6, ZDHHC20, PGAP4, TIGD2, ZNF623,
ARNT2, COG8, PRKAR2A, HAVCR1, AP5S1, ASPM, ZMAT3, DKK1, APPL1, DHFR2, CARHSP1, CNPPD1, TUBGCP5, GSR, RIMKLA, MEGF9, DNAJC5, MPHOSPH9, PDGFD, ATR, ARFGEF2, ARHGAP42, ZYG11B, BLTP2, ARAP1,
TBX18, ITCH, COQ9, NCOA3, LIMD1, ANKRD50, PPP2R3A, KDM5A, ZNF740, METTL8, TGFBR2, MTR, TMEM187, POLR2B, ZMYM1, HJURP, PICK1, GCLC, TNFRSF1A, RGP1, SPC25, XIAP, TGFBR1, KLHL22, STRADA,
FITM2, PPP1R9A, TTLL4, N4BP2, WASL, MRPS27, TECPR2, COX18, EXOC6, MRE11, SPICE1, HYLS1, PPP1R3C, CXXC5, NEMP1, BRI3BP, DIXDC1, RALGAPB, SLC9A7, TRIM16L, IFT70B, ZNF395, HTR1D, TAB1, CMTM4,
RNF19A, TMOD3, KLHL23, HILPDA, APOBEC3C, PLD1, VEZF1, DCAF8, GNL3L, TMEM170B, CEP44, SLC29A3, EXO1, TINF2, LRRC20, KATNAL1, NRIP1, TMEM101, OSGIN1, ADGRA3, AP3S2, INVS, NXPE3, MCM6, KANSL3,
ST6GAL2, KBTBD11, NUDCD3, ADD2, FBXO34, CBX5, PCDH9, E2F1, IRF2BP2, NUDT18, ARNT, APPL2, MAGT1, TMEM165, RMND5B, ZBTB25, POLR2D, FARP2, RTL6, GYG2, SLC35F6, HEATR3, WBP1L, CD99L2, CDS2,
SOS2, STX7, ARHGAP29, ZFX, PEX13, ZFP90, RETREG3, PEX11B, TIMM10B, NR3C1, RP11-463D19.2, MLPH, METTL2B, ARSD, SGTB, ARFIP1, IFNAR1, RAB3D, MED11, FBXL4, ZNF780A, GBA1, WDHD1, C14orf132, TBC1D8,
CENPO, PSKH1, NAA40, TMEM164, ZFP14, RP11-134E15.2, ABHD15, LIG3, TBL1XR1, CC2D2A, MRTFB, ANKRD9, RTTN, DHX32, PIGV, XRCC3, RFC3, KIAA1143, RPS6KC1, SYNJ2BP, SFT2D2, KLHL27, HBP1, PGAM5, RFC5

Study: GSE120183
